4EGI-1_NCI-H661
Homo sapiens, Harmonizome dataset Tahoe Therapeutics Tahoe 100M Perturbation Atlas

4EGI-1 perturbation in NCI-H661 cell line (Tahoe Therapeutics)

Set type: drug perturbation
Association: gene-drug perturbation associations by differential expression of gene following drug perturbation
Measurement: gene expression by RNA-seq

Increased expression (100):
EEF2, ANKRD33B, DST, HDAC9, HIVEP2, GLS2, ZFAND3, OSBPL10, ANK2, TSC22D2, UBN2, ZSWIM6, RBMS3, LAMC1, RIMS2, AKAP9, IMMP2L, SMYD3, NCKAP1, PARD3, MACF1, TEAD1, RALGAPA1, VMP1, KMT2E,
CNOT1, COL11A1, HMGA2, DIP2B, KDM6A, WNK1, FN1, AKT3, SPTBN1, APP, BRD2, INTS6, PARD3B, BLTP1, RAPGEF2, CTBP2, PPP4R1, MAST2, HYOU1, SEMA3C, KMT2C, LCOR, FIGN, PCDH18, RUNX1,
ZNF608, MYH9, ARIH1, ARB2A, GREB1L, SERTAD2, RYK, SUPT5H, WAC, IGF2R, SPIRE1, IGF2BP2, MGAT5, CDC73, ITPR2, ARID1B, NFAT5, EEF1A1, LPP, WDFY3, DNAH14, FOXO1, UMAD1, NEK7, NALF1,
DNAH11, SSBP2, INPP4B, RANBP9, EPC2, DICER1, NCOA2, MMAB, ANKRD36, PCMTD1, JMJD1C, SLC2A13, CEP112, EP300, HSPA8, RPL3, NDUFAF2, TRPS1, CXXC4, ZNF451, UBL3, RAPH1, MIPOL1, AHCTF1, AHNAK2

Decreased expression (100):
VIM, TMSB10, PTMA, CDH10, ERBB4, PCDH9, NUCKS1, CDH6, GPC3, GAPDH, HSPA5, COL1A2, COL3A1, GNAS, HSP90AA1, RPS6, HSPD1, PHIP, COL5A2, MARCKS, MDK, RPL35A, MYL12B, ARL6IP1, TPT1,
RPLP1, TOP2A, NR2F1, ACTG1, KHDRBS1, RPS21, PFN1, RPS8, ANKRD12, PEG10, RPS16, ATP5F1B, HSP90B1, PGK1, CNRIP1, IRF2BP2, NCOR1, RAD21, SFRP4, TMSB4X, HSP90AB1, PSMA7, MRPS30, MKI67, RPLP0,
SOX2, EMP1, FTL, HNRNPA2B1, RPS19, RAI1, PGAP1, YWHAB, S100A10, H1-0, RSL1D1, WSB1, TOX, NRG1, RPL19, NAP1L1, RPS24, RPL12, RPL11, PCLO, METAP2, G2E3, SEPTIN7, POTEF, PPP1R12A,
EIF1, GNB1, MAP4, THOC2, ROBO1, DEK, RPL34, SSR3, PRELID2, SF3B2, HSPB1, KPNB1, RFPL4B, RPL23, RPS13, RPL5, TUBA1B, SNX6, TENM3, GALNTL6, NACA, CBX3, YBX1, COLGALT2, ID1
